# Changes In DNA Methylation In Limbic Lobe Region Of AD Vs Control GSE72778

Organism: Homo sapiens
Source: Enrichr library HDSigDB Human 2021
Set type: gene signatures collected for Huntington's disease research
Resource: https://www.hdinhd.org/

Genes (1378):
AARS2 ABCA17P ABCA3 ABCC5 ABHD12B ABHD2 ACAP1 ACOT9 ACSF2 ACTRT3 ADAMTS12 ADAMTSL2 ADGRF3 ADGRL4 ADGRV1 ADRA1A AFF1 AFF2 AFF3 AGAP2 AGBL4 AGER AGPAT3 AGTRAP AHCYL2
AIFM1 AIRE AJAP1 AK1 AK2 ALDH18A1 ALG13 ALG14 ALKBH8 ALPK1 ALPK3 ALPL AMER1 AMER3 AMMECR1 AMN AMOT ANK1 ANK2 ANKRD11 ANKRD28 ANKRD34A ANKRD34B ANKRD53 ANO10
ANO6 ANTKMT ANTXR2 ANXA4 AOPEP AP1S2 APBB1IP APBB2 APEH APOO ARAF ARFGAP3 ARHGAP11A ARHGAP12 ARHGAP18 ARHGAP22 ARHGAP23 ARHGAP45 ARHGAP5 ARHGAP6 ARHGAP8 ARHGEF17 ARID2 ARID5B ARL5B
ARMC9 ARMCX2 ARMCX3 ARMCX5 ARMCX5-GPRASP2 ARPC1B ARPP21 ARSB ARTN ARX ASAH1 ASB7 ATAD2B ATAD5 ATG16L1 ATG16L2 ATG4A ATN1 ATP2A3 ATP4A ATP5IF1 ATP5MC2 ATP6AP2 ATRX AUH
AVPR1A AXIN1 AXIN2 B3GNT9 BARHL1 BASP1 BCO2 BCOR BET1 BEX1 BEX2 BIRC8 BMP8A BMP8B BNC1 BPGM BPNT1 BRCA1 BRCC3 BRI3BP BTBD19 BTBD3 BTG4 BUB1B BUB1B-PAK6
C1GALT1C1 C1QL4 CABCOCO1 CACHD1 CACNA1F CACNA1G CACNB2 CACNG8 CADPS CAGE1 CALB1 CAMK2D CANX CARD11 CARMIL2 CASK CASP8 CASZ1 CBLN2 CC2D2A CCDC102A CCDC110 CCDC146 CCDC152 CCDC174
CCDC22 CCDC86 CCDC9 CCDC93 CD6 CD99L2 CDH13 CDH22 CDH8 CDKL1 CDKL2 CDKL5 CEP104 CEP112 CERS6 CES4A CETN2 CFAP126 CFAP44 CFAP69 CFAP73 CFL2 CFLAR CHAD CHD1
CHFR CHIC1 CHORDC1 CHP2 CHRDL1 CHRM2 CHRM3 CHST7 CHST9 CIART CIDEB CILP2 CIMIP2C CIT CITED1 CKB CLCN4 CLDN15 CLEC14A CLHC1 CLTC CMC4 CMPK1 CMTM2 CMTM7
CMYA5 CNOT1 CNOT11 CNOT12 CNRIP1 CNTNAP5 COA4 COCH COG2 COL19A1 COL1A2 COL2A1 COPZ2 COQ3 CORIN CORO1C COX6B2 COX7B COXFA4 CPEB1 CPEB3 CPEB4 CPNE7 CRABP1 CRACR2B
CRB2 CREB3L4 CREB5 CREM CRYAB CSGALNACT1 CTNNA2 CTNNA3 CTPS2 CTXN2 CWF19L1 CXCL12 CXXC5 CYB5B CYTH1 DAB1 DAZAP2 DBF4 DBP DBX1 DCAF12L1 DCAF12L2 DCDC2 DCHS2 DDR1
DDX1 DDX52 DEF6 DENND10 DENND10P1 DERL3 DFFB DHX40 DHX9 DIAPH2 DIO2 DIO3 DIXDC1 DKC1 DKKL1 DLC1 DLEU7 DLG3 DLL1 DLX6-AS1 DMD DNAH11 DNAI1 DNAI7 DNAJB4
DNALI1 DNM3 DNMT3A DOCK11 DOCK4 DOCK5 DOCK8 DPY19L1 DPYS DPYSL5 DRC9 DRD5 DSC3 DSE DST DTWD2 DUOX1 DUOX2 DUSP1 DUSP19 DUSP4 DYNLT4 DYSF DZIP1 EAF2
EBF1 EBF2 ECD ECE2 ECEL1 ECHDC3 EDNRB EFCAB3 EFHC2 EFNA5 EFNB1 EGLN1 EHMT2 EIF1AX EIF1AY EIF2AK4 EIF4G1 ELAVL3 ELAVL4 ELF4 ELK1 ELMOD1 ELOVL2 ELOVL5 EMD
EML3 EMX2 EMX2OS ENOX2 EOLA1 EOLA2 EP400 EPHA6 EPHX3 EPRS1 ERCC6L ERO1A ESPN ESRP2 ESX1 ETFRF1 EXO1 EXOC4 EYA3 F8 F8A1 F8A2 F8A3 FABP5 FABP5P3
FAM114A1 FAM120C FAM149B1 FAM171A1 FAM199X FAM219A FAM24A FAM24B FAM3A FAM91A1 FANCB FAT1 FBXL14 FBXL21P FBXO11 FBXO21 FBXO38 FBXO41 FER FERMT2 FGD1 FGF12 FGF13 FGF14 FGF5
FGFR1 FGL2 FHAD1 FHL1 FHL2 FIBIN FKBP11 FLNA FNDC1 FNDC3A FOXA3 FOXD2 FOXD3 FOXE1 FOXE3 FOXF1 FOXF2 FOXI3 FOXJ1 FOXN2 FRRS1 FTL FUNDC2 FXYD1 FXYD5
FXYD7 FYTTD1 FZD5 G6PD GAB3 GABRD GABRQ GALK2 GALNT5 GALR1 GATA3 GATA4 GCNT2 GDF7 GEMIN7 GFI1 GLA GLI3 GLRX GLRX5 GLUD1 GLUD2 GMNN GNAQ GNL1
GNL3L GNMT GOLGA7B GOSR2 GPATCH2 GPATCH4 GPATCH8 GPKOW GPR19 GPR37 GPR50 GPRASP1 GPRASP2 GRAMD2B GRIK2 GRIK4 GRIK5 GRIN1 GRIN2B GRIN2C GRM5 GSTM2 GTPBP1 GUCY2D H2AC4
H2AC8 H2AZ2 H2BC11 H2BC18 H2BC5 H3C13 H3C14 H3C15 H3C2 H4C1 H4C11 H4C12 H4C13 H4C14 H4C15 H4C16 H4C2 H4C3 H4C4 H4C5 H4C6 H4C8 H4C9 HADHA HADHB
HAND2 HAPLN2 HARS1 HAS1 HAUS7 HCFC1 HDAC6 HDAC7 HDAC8 HDAC9 HDLBP HEATR4 HELLS HEPH HGF HHIP HIF1AN HIF3A HK1 HK2 HLA-DQA1 HLA-DQA2 HLA-DRA HLA-DRB1 HLA-DRB3
HLA-DRB4 HLA-DRB5 HLCS HMBOX1 HMGA2 HMMR HNF1B HNRNPD HNRNPH2 HNRNPUL1 HORMAD2 HOTAIR HOXA2 HOXA3 HOXA4 HOXA5 HOXA6 HOXB1 HOXB3 HOXB4 HOXB6 HOXB9 HOXC4 HOXC5 HOXC6
HOXC9 HOXD1 HOXD10 HOXD11 HP1BP3 HPCAL1 HPRT1 HPS5 HSP90B1 HSP90B2P HSPB1 HSPB2 HSPD1 HSPE1 HSPG2 HTATSF1 HTR2A HTR2C HUWE1 HYAL4 IDH3A IDS IER3 IFI44L IFT46
IFTAP IGBP1 IGBP1C IGF1R IKBKG IKZF3 IL13RA1 IL17RA IL1RAPL2 IL4I1 IL7 ILRUN IMMP2L INA INSRR INTS9 IQCB1 IRAK3 IRS2 IRX1 IRX2 IRX4 ISOC2 ITGB4 ITPRIPL2
JPH4 KCNAB1 KCNC1 KCNC3 KCNC4 KCNE5 KCNIP1 KCNJ6 KCNJ9 KCNK9 KCNN3 KCNQ1 KCNQ2 KCTD11 KDM1B KDM5D KIAA0753 KIF11 KIF21B KIF5C KL KLC2 KLF14 KLF2 KLF3
KLF4 KLHL13 KLHL15 KLHL3 KLHL34 KLK10 KRCC1 KRR1 KRT77 KTI12 LAGE3 LAMC1 LAMP2 LANCL3 LDOC1 LEF1 LEFTY2 LEMD3 LEP LHFPL1 LHFPL6 LHX1 LHX6 LHX8 LHX9
LIG4 LINGO3 LMAN2 LMAN2L LMBR1 LMNA LMNB2 LMX1A LOXL2 LOXL4 LPAR5 LPIN1 LRBA LRCH1 LRRC10B LRRC31 LRRN1 LRRTM3 LTB4R LTB4R2 LY6E LYPLA2 LYSMD1 MACF1 MACROD2
MAD1L1 MAF MAFF MAGED1 MAGEE1 MAGEE2 MAGIX MAL2 MAML2 MAP10 MAP1B MAP3K1 MAP3K11 MAP3K13 MAP3K14 MAP4K1 MAP7D2 MAPKAP1 MAPRE2 MARCKS MARK1 MARK2 MAST4 MASTL MAT2B
MBD2 MBNL1 MBNL3 MBP MCF2L MCL1 MCMBP MECP2 MED12 MED12L MED18 MED31 MEF2C MEOX2 METAP2 METTL15 METTL15P1 MEX3D MGA MGAT3 MGMT MID1 MID1IP1 MIDEAS MIR124-2
MIR124-3 MIR1247 MIR155HG MIR193A MIR196A1 MIR34B MIR34C MIR574 MIXL1 MKLN1 MLLT10 MLPH MMGT1 MOS MOSPD2 MOV10 MPDU1 MPL MPPED1 MPZL3 MR1 MRPS18A MRTFB MSC MSL3
MSN MSX2 MT1X MT2A MTA2 MTA3 MTARC2 MTCH2 MTCP1 MTF2 MTHFD2 MTMR1 MTMR11 MTRF1 MTRFR MYADML2 MYBL2 MYO1D MYO1F MYO1G MYOF NAB2 NAP1L2 NAT10 NAV1
NBEAL2 NCAPG2 NCOA4 NCOR2 NDNF NDUFA1 NECAB1 NEFM NELFCD NEURL3 NEUROG1 NEXMIF NFIA NFIX NFKBID NGF NHLH2 NHSL2 NHSL3 NIBAN1 NKAPL NKX2-4 NKX2-5 NKX2-6 NKX3-2
NKX6-2 NLGN3 NLGN4X NLGN4Y NME1 NME1-NME2 NME2 NME2P1 NOA1 NOC2L NOM1 NPFFR1 NPLOC4 NPM2 NPTX2 NR2C2 NR2F1 NR2F2 NR5A1 NR5A2 NRBF2 NRBP2 NRG3 NRIP2 NRIP3
NRK NRN1 NRTN NRXN1 NSD1 NSDHL NT5DC3 NTF3 NTM NTRK1 NTRK2 NTRK3 NUDCD2 NUDT10 NUDT11 NUDT13 NUP88 NUP98 NXN OAT OCRL ODC1 ONECUT1 OPCML OPHN1
OR12D1 OR12D2 OR8G1 OSR2 OTUD5 P3H1 P4HA1 PABIR2 PABIR3 PABPC5 PAH PAK3 PAK6 PAN2 PANK4 PAQR9 PARD6G PASD1 PATZ1 PAX1 PAX3 PAX8 PAX9 PBX4 PCDH15
PCDH17 PCDH19 PCDH7 PCDH8 PCDHA1 PCDHA2 PCDHA3 PCDHGA1 PCDHGA2 PCDHGA3 PCDHGA4 PCDHGA5 PCDHGA6 PCDHGB1 PCDHGB2 PCDHGB8P PCLAF PCNX2 PCSK1 PCYT1B PDE1A PDE4C PDE4D PDE8B PDK3
PDLIM2 PDLIM3 PDZD8 PEBP4 PENK PER3 PFN2 PFN3 PGGHG PGK1 PGRMC1 PHACTR1 PHAX PHF8 PHKA2 PHTF1 PIGA PIK3R5 PILRB PIN4 PIR PITPNC1 PITX1 PITX2 PKM
PLCB2 PLCXD2 PLCXD3 PLD3 PLEC PLEKHA2 PLEKHA8 PLEKHA8P1 PLPBP PLPP2 PNISR PNMA1 PNMA8B PNO1 PNPLA3 POLA1 POLDIP3 POLG2 POLQ POLR1A POLR2L POLR3A POMGNT2 POP1 POU1F1
POU3F1 POU3F3 POU4F1 POU6F2 PPHLN1 PPM1D PPP1R13L PPP1R16B PPP2CB PPT2 PRAF2 PRDM13 PRDM14 PRDM16 PRDM2 PRDM8 PRDX4 PRKCZ PROSER1 PROX2 PRPS1 PRPS2 PRR7 PRRG1 PRRT1
PSEN1 PSMA3 PSMB1 PSMB9 PSMC1 PSMC2 PSMC4 PSMD10 PSMD13 PSMD5 PTDSS1 PTGER4 PTGES3 PTGS1 PTPN3 PTPRS PUM2 PXDC1 QRICH1 RAB1B RAB1C RAB2B RAB33B RAB4B RABGEF1
RACGAP1 RAD21 RAD51 RAD51B RADX RAG2 RALGDS RAP2C RARG RASA3 RASGRF2 RASGRP3 RAVER1 RBBP4 RBBP7 RBM3 RBM6 RBMS2 RBPMS REC8 REPS1 REPS2 RERE RGMB RGN
RGS14 RGS2 RHOB RHPN2 RHPN2P1 RIBC2 RIDA RIIAD1 RIN3 RIOK1 RIOX1 RLIM RND3 RNF112 RNF150 RNF32 RNPC3 RPA2 RPAIN RPF1 RPGR RPL19 RPL35A RPL36A RPP25
RPP30 RPS27A RPS4X RPS6KA3 RPS6KA6 RPS6KL1 RPTOR RSAD2 RSL1D1 RTL4 RTL5 RTL8A RTL8B RTL8C RTN4 RUBCN RUNX2 RUNX3 RYR1 SAMD13 SAP130 SARDH SCAF1 SCGN SCN4B
SCNM1 SCUBE1 SCYL2 SDHD SEC31B SELENOI SEMA3A SEMA5B SERHL SERHL2 SERPINE1 SETD5 SFRP1 SGK1 SH3KBP1 SHC4 SHE SHISA6 SHMT2 SHOX2 SHROOM2 SHROOM4 SIAE SIL1 SIM1
SIN3A SIX3 SIX4 SIX6 SKAP1 SKAP2 SKP1 SLC12A5 SLC12A8 SLC15A1 SLC15A3 SLC16A2 SLC17A6 SLC25A30 SLC25A31 SLC25A38 SLC25A5 SLC38A11 SLC39A1 SLC3A2 SLC44A2 SLC44A3 SLC4A10 SLC5A7 SLC6A1
SLC6A8 SLC7A11 SLC9A4 SLC9A6 SLCO3A1 SLCO4C1 SMAD2 SMARCA1 SMARCC2 SMARCD1 SMC1B SMG8 SMIM10 SMIM10L2A SMIM10L2B SMIM3 SMUG1 SNAI1 SNAP23 SNED1 SNHG10 SNHG5 SNRPB SNTA1 SNX12
SNX21 SNX7 SOD2 SOD3 SORBS2 SOWAHD SOX13 SP8 SPAG5 SPAG6 SPATA17 SPATA7 SPC25 SPDYA SPEF1 SPEG SPEN SPIDR SPOCK3 SPOP SPTBN4 SPTLC3 SQLE SSTR1 SSTR4
STAG2 STAT2 STEEP1 STMN4 STYXL2 SUMO3 SUPT3H SVIL SYMPK SYNPO2L SYP SYT1 SYTL1 TAB3 TACC2 TACO1 TACSTD2 TAF1 TAF12 TAF1L TAF4 TAF9B TAFA2 TAGAP TAL1
TAOK3 TAP1 TAP2 TAS1R1 TBC1D1 TBC1D22B TBC1D25 TBC1D8B TBCD TBL2 TBR1 TBX15 TBX18 TBX2 TBX3 TBX4 TBX5 TCEAL1 TCEAL3 TCEAL5 TCEAL7 TCF21 TEAD1 TEAD2 TENM2
TENT5A TFAP2A TFAP2B TFE3 TG TGFB3 TGIF1 THADA THBD THBS1 THOC2 THSD4 TIMM13 TIMM8A TIMM8B TJP1 TLL1 TLR3 TLX1 TLX2 TLX3 TMC1 TMED10 TMED2 TMEM108
TMEM135 TMEM161A TMEM164 TMEM200C TMEM209 TMEM217 TMEM217B TMEM229A TMEM255A TMEM45B TMSB4X TMT1A TNFAIP2 TNFAIP3 TNFSF11 TNK1 TNXA TNXB TOX4 TP53I13 TP73 TPM1 TPST1 TRAF3IP2 TRAM2
TRH TRIM10 TRIM13 TRIM37 TRIM52 TRIM58 TRIM59 TRIM67 TRIP4 TRNT1 TRPC5 TRRAP TSC22D1 TSC22D3 TSLIG1 TSPAN10 TSPAN14 TSPAN4 TSPAN6 TSPAN7 TSPYL1 TSPYL5 TSPYL6 TSSK6 TTBK1
TTC21B TTC22 TXNDC12 TXNDC5 TXNRD1 UBA1 UBE2A UBE2G1 UBE2I UBL3 UBL4A UBP1 UBR4 UBR5 UBTD2 UFD1 UGGT2 UNC13D UNC5D UQCRC2 URB1 USP18 USP27X USP3 USP37
USP41P USP42 USP9X UTY UXT VBP1 VDAC1 VEPH1 VOPP1 VPS26C VSX1 VTI1A VWA5A VWA5B1 WDR11 WDR13 WDR17 WDR44 WFDC1 WNK4 WNT16 WNT5A WNT8B XIAP XK
XKRX XPO1 YEATS4 YIPF6 YTHDC1 ZBTB24 ZBTB33 ZBTB46 ZBTB48 ZC3H12D ZC3H14 ZC3H4 ZC4H2 ZCRB1 ZFAND3 ZFP36L2 ZFP91 ZFR2 ZFYVE21 ZHX2 ZHX3 ZIC4 ZIK1 ZMYM2 ZMYM3
ZNF117 ZNF189 ZNF205 ZNF221 ZNF235 ZNF274 ZNF280C ZNF284 ZNF287 ZNF385A ZNF449 ZNF490 ZNF518B ZNF595 ZNF708 ZNF711 ZNF716 ZNF718 ZNF726 ZNF728 ZNF732 ZNF804A ZNF839 ZNF90 ZSCAN18
ZXDA ZXDB ZYG11A

Study: GSE72778
